CPC006 A375 6H-niclosamide-10.0
Homo sapiens, Enrichr library LINCS L1000 Chem Pert

Set type: genes differentially expressed after treatment with a drug or compound
Resource: https://clue.io/

Up-regulated or higher (40):
- ACTG1 (actin gamma 1)
- ADCYAP1 (adenylate cyclase activating polypeptide 1)
- AK2 (adenylate kinase 2)
- AKR1A1 (aldo-keto reductase family 1 member A1)
- AP2S1 (adaptor related protein complex 2 subunit sigma 1)
- ARID5B (AT-rich interaction domain 5B)
- ASRGL1 (asparaginase and isoaspartyl peptidase 1)
- ATOSB (atos homolog B)
- BTF3P11 (basic transcription factor 3 pseudogene 11)
- C5 (complement C5)
- CCL25 (C-C motif chemokine ligand 25)
- CCR9 (C-C motif chemokine receptor 9)
- CDH3 (cadherin 3)
- CERS4 (ceramide synthase 4)
- CFH (complement factor H)
- CMAS (cytidine monophosphate N-acetylneuraminic acid synthetase)
- CTF1 (cardiotrophin 1)
- DPM2 (dolichyl-phosphate mannosyltransferase subunit 2, regulatory)
- DYNC2LI1 (dynein cytoplasmic 2 light intermediate chain 1)
- EIF1AX (eukaryotic translation initiation factor 1A X-linked)
- EPOR (erythropoietin receptor)
- FOXC2 (forkhead box C2)
- FOXRED2 (FAD dependent oxidoreductase domain containing 2)
- GYS1 (glycogen synthase 1)
- HEMK1 (HemK methyltransferase 1, mitochondrial release factors N(5)-glutamine)
- HIGD2A (HIG1 hypoxia inducible domain family member 2A)
- HSD17B11 (hydroxysteroid 17-beta dehydrogenase 11)
- JPT2 (Jupiter microtubule associated homolog 2)
- LAP3 (leucine aminopeptidase 3)
- MAIP1 (matrix AAA peptidase interacting protein 1)
- MNAT1 (MNAT1 component of CDK activating kinase)
- NR0B1 (nuclear receptor subfamily 0 group B member 1)
- NR0B2 (nuclear receptor subfamily 0 group B member 2)
- NR3C1 (nuclear receptor subfamily 3 group C member 1)
- NRG1 (neuregulin 1)
- PCDH7 (protocadherin 7)
- PRKAG2 (protein kinase AMP-activated non-catalytic subunit gamma 2)
- PRY (PTPN13 like Y-linked)
- SLC27A3 (solute carrier family 27 member 3)
- UBE2C (ubiquitin conjugating enzyme E2 C)

Down-regulated or lower (13):
EID1, CAMSAP2, MELK, H2BC8, ETF1, PKLR, ETV5, DELEC1, DCAF8, FASTKD2, GABRR2, CD320, HNRNPH2
